Organism: Mus musculus
Source: Enrichr library RNAseq Automatic GEO Signatures Mouse
Set type: genes differentially expressed between conditions of a GEO RNA-seq study

Up-regulated or higher (250):
2210418O10Rik, 4930447C04Rik, 4930519F16Rik, 6820431F20Rik, 9930111J21Rik2, Actr2, Adarb2, Adtrp, Agk, Ahsa2, Aim2, Akap19, Alkbh1, Ank2, Ankrd12, Ap1s3, Arfip1, Atp13a3, Atp8a1, Atrx, B230307C23Rik, B3galnt2, BC005561, Bclaf1, Bglap3,
Bpnt2, Brwd3, C1d, C920009B18Rik, Cacybp, Caps2, Ccar1, Ccdc18, Ccdc88a, Ccne2, Cd200r3, Cd2ap, Cdc73, Cdk14, Cdkl2, Cetn3, Cfap36, Chek1, Chic1, Chm, Cirsr, Clmp, Cops2, Cpa6, Cwf19l2,
Dazl, Dcun1d1, Dedd, Dek, Dpep2, Dpp6, Dpy19l4, Dtl, E030030I06Rik, Eea1, Egr1, Eid3, Eif2s2, Esf1, Fam135a, Far1, Fcho2, Gabrp, Garnl3, Glrb, GM10040, Gm10330, Gm10775, Gm11960, Gm12294,
Gm12346, Gm13255, Gm13722, Gm14542, Gm14735, Gm15901, Gm17131, Gm17132, Gm18716, GM21897, GM21962, Gm37515, Gm42464, Gm42669, Gm42718, Gm42927, Gm43960, Gm4631, Gm4924, Gm5141, Gm8355, Gnpda2, Gpbp1, Gpc6, Gpr37,
Grk4, Hccs, Hells, Hmgn5, Hnrnph1, Hook1, Hycc2, Ifrd1, Rif1, Itga4, Itih5, Jun, Kansl1, Kif20b, Klf6, Klf9, Krit1, Lpp, Lrba, Marchf7, Mbtps2, Med7, Mga, Mis18bp1, Mme,
Mob4, Mphosph8, Mrgprc2-ps, Ms4a4b, Ms4a6c, Mtm1, Myh8, Naa15, Naa50, Nbea, Nbeal1, Nckap5, Nemf, Nfib, Nipbl, Nlrp9b, Nmd3, Nop58, Npat, Npm1, Nus1, Lnpk, Paxbp1, Pcf11, Pcmtd1,
Pdik1l, Phf20l1, Phip, Pkib, Plaa, Plp1, Ppig, Ppil4, Ppp2r5a, Ppp4r3b, Pkd2, Prpf39, Prr11, Psmc6, Ptbp2, Pura, Qki, Rap1a, Rap2c, Rbm25, Rbm39, Rbms1, Rdx, Rell1, Rex2,
Ric3, Rnf2, Rnpc3, Rock1, Rpe, Rsbn1, Scai, Scml2, Sec62, Setd1b, Aig1, Sgo2a, Slc1a7, Slc24a4, Slc25a36, Slc25a40, Smc1b, Smc2, Smc3, Smc4, Smc6, Snrnp48, Sp3, Srsf10, Ssb,
Stk3, Strn3, Swt1, Tab3, Taf1d, Taok1, Thoc2, Tiparp, Tm9sf3, Tmprss11g, Tmx3, Tnik, Tra2a, Trim23, Ttc14, Uba1y, Uba3, Ube2v2, Ube3a, Ubxn2b, Uchl4, Upf3b, Usp51, Usp9x, Vmn1r65,
Wls, Xiap, Xrcc4, Yme1l1, Ypel4, Ythdf3, Zbtb35, Zfp141, Zfp268, Zfp280b, Zfp281, Zfp292, Zfp367, Zfp422, Zfp457, Zfp638, Zfp783, Zfp91, Zfp932, Zfp936, Zfp945, Zfp953, Zfp97, Zfp985, Zfp992

Down-regulated or lower (250):
2310022B05Rik, 4930519G04Rik, Aar2, Aco2, Acot7, Actr1a, Adamts9, Adat1, Adprh, Adsl, AK010878, Ak9, Akt1, Aldh9a1, Aldoa, Ankle1, Ankrd27, Apoc4, Por, Arl2, Atp6v0c, B3gnt2, Bcat2, Brd8, C730034F03Rik,
Ca5b, Capn2, Ccdc62, Ccne1, Cflar, Clcn6, Clip3, Cndp1, Cndp2, Colgalt1, Commd10, Commd7, Cpne9, Csdc2, Csrnp3, Cxcr2, Cybrd1, Cyp20a1, Dcaf15, Ddrgk1, Ddx39a, Ddx49, Ddx56, Dennd5b, Dohh,
Eif2d, Eif3d, Eif4enif1, Elmo2, Enpp4, Evc2, Exog, Ezh1, Fam110a, Fbxl18, Fxn, Galnt10, Gatd1, Gfpt2, Ggps1, Git2, Glipr1, Gm14849, Gm15481, Gm15501, GM20678, Gm28043, Gm3336, GM43738, Gm9964,
Gnat1, Gnl3l, Gpaa1, Gpsm1, Gpx4, Grhpr, H1f10, H1f3, H1f4, H1f5, H2-D1, H2-T24, H2ac18, H2ac23, H2ac6, H4c4, Hax1, Heatr1, Hira, Hook2, Hrh1, Hsd17b10, Hsd17b14, Hspbp1, Ilf2,
Impdh1, Ing4, Iqgap3, Irag2, Iscu, Jund, Kars1, Klhl41, Klk10, Lad1, Loxl2, Lrrn4cl, Luc7l2, Lypd1, Map1lc3b, Map2k7, Mboat7, Mdh2, Med16, Med25, Mesd, Mfge8, Mgl2, Mical2, Mif4gd,
Mindy1, Mlx, Mogs, Mpv17l, Mrip-ps, Ms4a1, Mtg2, Mthfd2l, Ncapd2, Nfrkb, Nit1, Nlrc4, Nol10, Nol9, Npepps, Oas1a, Oaz1, Ocrl, Olfml3, Oser1, Pars2, Pbk, Pde4dip, Pde6g, Pdzd11,
Pgpep1, Phb2, Phf5a, Phkg1, Pigh, Pim2, Pirb, Plekhm3, Plk1, Pnoc, Pole, Polr1b, Polr1c, Polrmt, Ppp1r9b, Praf2, Prcc, Prmt5, Prmt8, Psme3ip1, R3hcc1, R3hdm1, R3hdml, Rab1b, Rab33b,
Rad51c, Rangap1, Rfxank, Riox2, Rnaset2b, Rnf14, Rps2, Rrp9, Scamp4, Scap, Scly, Scyl3, Sec23ip, Senp1, Sesn2, Slc3a2, Slc66a2, Slc7a14, Slfn8, Slx1b, Smurf1, Snap47, Spc24, Spg11, Spring1,
Sra1, Srm, Stk11ip, Stxbp2, Sumf2, Synb, Tax1bp3, Tbrg4, Tdp1, Tecr, Teddm1b, Tepsin, Tgfb1, Ticrr, Tm9sf1, Tmem97, Tmsb10, Tpi1, Tpm3, Tpt1-ps3, Trabd, Traf2, Trim12a, Trim27, Trim28,
Trmt112, Trmt61a, Tufm, Txn2, U2af2, Uba2, Ube2c, Unc13d, Usp10, Utp11, Utp4, Vegfb, Vps4a, Was, Wdr45b, Wfdc2, Xaf1, Zan, Zc3hav1, Zfp296, Zfp341, Zfp512, Zfp617, Zfp646, Zzef1

Gene list: Thiol-Linked Alkylation Measurement Slam-Seq GSE99972 1
Study: GSE99972
